# Papaverine

Organism: Homo sapiens
Source: Enrichr library Proteomics Drug Atlas 2023
Set type: proteins whose abundance changes after treatment with a compound
Resource: https://www.nature.com/articles/s41587-022-01539-0

Up-regulated or higher (143):
TMSB10 TMEM192 ALDH6A1 DLST CHAC1 TMEM179B FANCC PLEKHA2 HBA1 TCEA2 MSRB2 CHID1 ADIRF LAMC3 FZD3 TSPAN15 TRIB3 SPRED1 COX5A EIF4EBP1 NGFR MED8 TPCN1 EVA1C ZNF445
TRNP1 FAM234A MT1X TIMM29 SELENOH PAQR7 ERH CRAT SYTL1 SLC6A9 NR3C1 NCBP2AS2 GLRX2 WIPI1 TRIAP1 LTBP3 COX6B1 CASP9 KCTD6 PHGDH RNFT2 FAM219A ENPP5 FAM89A LPIN2
SLC7A11 IER3IP1 CES2 OSBPL7 PFDN6 MEX3A KRT222 NKD2 APPL2 ENTPD6 KCTD18 TANGO2 ESRP1 PCK2 SLFN5 DEDD2 MTRES1 UPP1 LSM11 DHRS3 H1-0 ARPIN NRP1 ZC3H14 R3HDM4
KDM4D PDCD4 NEO1 GPT2 MRPL12 RBCK1 DHRS13 NR4A1 PYGM HOXA9 SEZ6L2 THSD4 KIAA1191 ARG2 TRAPPC6A GTPBP2 LGALS3 BRK1 PGPEP1 COX5B SDCCAG8 FBXL3 KLC1 LRP11 JPT1
ALDH3B1 PTP4A1 NIBAN1 RPS6KA5 SLC1A4 CNTNAP3 TIMM8A TMEM260 DOCK10 MT1E ZNF395 RBL2 MEGF8 MT2A TRMT11 SDSL GPRC5A SIPA1L2 GHITM GDF15 PIGW BANF1 VWA5A NRIP1 LMBR1
POLR2M COA4 FGF19 ZNF22 ATXN1L TBC1D8 TSPAN31 ATP6V1F CD55 E4F1 SERPINB1 CIRSR SF3B5 KMT5A HINT2 NDUFA11 PBLD TRMT2B

Down-regulated or lower (150):
FAM171A2 EHF PTPRB UBE2S GPC1 TENM2 DEPDC1B ENTPD7 SCD LSM7 NAA80 AEN CFAP57 KSR2 CDC6 PLEKHJ1 GPRASP2 TNFRSF10D SUPT7L PRKRIP1 PPP2R3A IP6K2 PTOV1 LDLR TTC9
FGFBP1 BAHCC1 GEM DCHS1 CDC123 PRR11 ZNF160 SEMA7A JAGN1 HMOX1 FAT4 TOB1 TRIM62 TMEM59 MICA DIXDC1 EPDR1 CARD8 EWSR1 PFN2 IFNAR1 RPL26 CC2D2A CCNA1 CCN3
KPNA2 FDFT1 SHLD2 POLR1D SQSTM1 KLHL21 GJC1 CCDC138 GLUL WSB2 ZNF584 SLC6A6 ARHGEF28 MYBPC1 BUB1 CCNB2 ATF6B CAV2 LRR1 SLC19A1 ACD ZC3H12C MTRR IQCJ-SCHIP1 CDC34
ZRANB1 MITD1 STOM H3-3A TRIML2 PCSK9 PTRH2 TTC31 LRP1 MPHOSPH9 ADPRH TRIM29 DDX4 HIVEP2 SMOX LRIG3 APOL2 FGG B3GNT3 SLX4 LYSMD2 ME1 TMEM222 DST SHQ1
SEPTIN4 ADCY9 KNSTRN ZCCHC2 ARL14EPL DEPDC7 KCTD5 HECW1 TNFSF9 TCHP HMGCR ODC1 M1AP TRIM11 RGPD8 RTN4RL2 HSPA6 BMP4 DUSP14 IL6ST RPUSD1 N4BP3 PHLPP2 PIK3C2B FAR1
PIP CHSY3 CCNB1 SAXO6 TDRD9 JUN SLC26A11 SYDE1 KMT2B CLK3 HMGCS1 SPAG5 OSGIN1 ZNF484 EGR1 CPA4 NAGS DUSP5 WEE1 DNAJA1 RASSF1 HRH1 ABHD4 PLK1 TRIB1
